Organism: Rattus norvegicus
Source: Enrichr library TG GATES 2020
Set type: genes differentially expressed in rat or human cells and tissues after a compound
Resource: https://toxico.nibiohn.go.jp/english/

Genes (762):
Aass, Abca1, Abca8a, Abcc4, Abcc6, Abcg8, Abhd4, Abtb3, Acaca, Acacb, Acadsb, Acat2, Ackr4, Acly, Aco1, Aco2, Acot2, Acot4, Acox3, Acsl1, Acss2, Acy3, Acyp1, Adamts7, Adgrv1,
Adh4, Adpgk, Adprm, Adra1b, Adrm1, Adss1, Aen, Afg3l2, Ahsa1, Aimp2, Ak4, Akr1b15, Akr7a3, Alad, Albfm1, Aldh1b1, Aldh5a1, Aldoa, Alg12, Alkbh1, Als2cl, Amacr, Amigo1, Amn1, Angptl2,
Angptl4, Ankh, Ankrd46, Anks4b, Anxa7, Apex1, Api5, Apmap, Apol7a, Aqp8, Arhgap26, Arpp19, Arrdc3, Arsa, Asf1a, Asl, Atad3a, Atf3, Atf4, Atf5, Atp11c, Atp1b1, Atp5if1, Atp6v1g1, Atp8b1,
Atrn, Atxn7l1, Avpr1a, B3gnt2, Bag3, Bag5, Baz1a, Bcar3, Bcat2, Bcl6b, Bfar, Bhlhe41, Bkgd, Bmf, Bnip3, Bola3, Bop1, Brix1, Btbd2, Btbd6, Bud23, Bysl, C1h19orf12, C5h1orf210, C5h1orf50,
C8h11orf71, Ca14, Ca2, Ca8, Cadm1, Cant1, Carhsp1, Cav2, Cavin3, Cc2d2a, Ccdc86, Ccdc92, Ccnd1, Ccnl2, Cct3, Cct5, Cct6a, Cct8, Cd82, Cd99l2, Cdc42ep3, Cdip1, Cebpb, Cebpz, Cemip,
Cenpv, Cep104, Cetn2, Cgn, Cgnl1, Cgref1, Cgrrf1, Chac1, Chd9, Chka, Chordc1, Chpf2, Ciapin1, Cic, Cinp, Cisd2, Clcn5, Clip2, Clock, Cltb, Clybl, Cnot6l, Cobl, Cog4, Comtd1,
Copg2, Coq10a, Coq8a, Cpne3, Cpped1, Crebrf, Creg1, Crot, Cryl1, Ctc1, Ctdsp2, Cth, Ctps1, Ctsc, Cwc25, Cxcl12, Cxxc5, Cyfip2, Cyp26b1, Cyp2t1, Cyp4f4, Cyp51, Cyp8b1, Cystm1, Dbp,
Dcaf8, Ddhd1, Ddx21, Ddx39a, Dennd1b, Deptor, Dhdds, Dhrs3, Dhtkd1, Dhx30, Dimt1, Dixdc1, Dlgap1, Dnaaf9, Dnmbp, Dpy19l3, Dpys, Dstl1, Dtx3l, Dusp1, E2f5, Eaf1, Echdc3, Ecpas, Eef1e1,
Ehhadh, Eif1a, Eif2b3, Eif2s1, Eif3b, EIF3J1, Elapor1, Elmo3, Elovl5, Elovl6, Elp6, Emc6, Entpd5, Epb41, Erg28, Esrrg, Etnk2, Evi5, Extl1, Fabp12, Fabp7, Fads1, Fads2, Fam117b, Fam149a,
Fam98a, Fasn, Fbln5, Fbxl5, Fbxo30, Fdft1, Fgf21, Fgfr2, Fhl2, Fkbp5, Flad1, Fn3krp, Fndc3a, Foxn3, Frk, Ftsj3, Fzd4, Fzr1, Gabarapl1, Gadd45a, Galm, Galnt11, Gar1, Gars1, Gart,
Gas6, Gatm, Gclc, Gclm, Gdf15, Ghitm, Ghrl, Glrx2, GM50478, Gmfb, Gnai3, Gnat1, Gne, Gnl3, Golt1a, Got1, Gpat4, Gpatch4, Gprc5c, Gsr, Gsta3, Gstm3, Gstp1, Gtf2h1, Gtpbp4,
Gucd1, Gucy1b2, Gusb, H6pd, Hacd3, Hdhd3, Hectd2, Hemgn, Hes6, Hint3, Hlcs, Hmgcr, Hmgcs1, Hmox1, Hnrnpm, Homer1, Hsd17b7, Hsp90ab1, Hspa1a, Hspb8, Hsph1, Htatip2, Hyi, Hykk, Id1,
Id2, Id4, Idi1, Ier2, Ier3, Ifgga2l1, Ifit3, Ifnar2, Ifrd1, Igf2bp3, Igfals, Igip, Igsf10, Igsf11, Igtp, Il1a, Il33, Impact, Impdh2, Inhba, Ip6k2, Ipo5, Ipo7, Irak1, Irgm2,
Irx1, Itpr2, Jmjd6, Jun, Jund, Kctd20, Khnyn, Kif21a, Kif26b, Klf12, Klf2, Klhl21, Kmo, Kti12, Kxd1, L2hgdh, L3mbtl2, Lcmt1, Lect2, Lgals3, Lgals8, Lgr4, Lgsn, Lias, Lig3,
Limk2, Lmnb1, LOC100361067, LOC100909675, LOC100912167, LOC102546784, LOC102546992, LOC102547700, LOC102550246, LOC102552343, LOC134484068, LOC501038, Lpar6, Lpgat1, Lrat, Lrig3, Lrp11, Lrp5, Lysmd2, Lysmd4, Mab21l3, Maff, Mafg, Mafk, Magi3,
Manba, Mapk1, Mapk9, Mapkapk2, Marcks, Mat2a, Mcee, Mcm4, Mcm6, Mcrip2, Mcts2, Mdm2, Me1, Mef2d, Mest, Mettl15, Mgat4b, Mgst2, Mims2, Mindy3, Mix23, Mknk2, Mmd2, Mmp15, Mospd3,
Mrpl47, Mrpl49, Mrps18b, Mrps2, Mrps34, Msh3, Msmo1, Mybbp1a, Myc, Myo18a, Myo1d, Nadk2, Nap1l1, Ncdn, Ndrg2, Ndst1, Ndufaf4, Nectin2, Nefl, Nfat5, Nfe2, Nherf1, Nifk, Nip7, Nme3,
Nnmt, Nob1, Noc2l, Nol8, Nol9, Nolc1, Nop14, Nop16, Nop2, Nop56, Nop58, Nploc4, Nqo1, Nqo2, Nr1d1, Nrep, Nrg1, Nsdhl, Nsfl1c, Nsmce3, Nt5dc1, Nt5e, Nudt4, Nup153, Oaf,
Ociad2, Onecut2, Optn, Osgin1, Otud6b, P2ry1, Pa2g4, Pabpn1, Pafah1b2, Pak1ip1, Palmd, Pank1, Paqr7, Parp14, Pclaf, Pcnx1, Pcsk6, Pdcd4, Pdk1, Pdlim5, Pelo, Per2, PGAME1, Pgrmc2, Phlda3,
Pigp, Pip4p2, Pklr, Pla2g12a, Plaat3, Plekhb1, Pls1, Plxnb2, Pmvk, Pno1, Pnpla3, Polr1b, Polr1e, Polr1f, Polr3g, Popdc2, Poteml2, Ppan, Ppat, Ppcs, Ppdpf, Ppid, Ppp1r15a, Ppp1r26, Ppp1r3b,
Prelid3b, Prkd3, Prkra, Prlr, Prmt2ip, Prmt3, Prmt7, Prodh2, Prps1, Psma1, Psma4, Psma5, Psmb3, Psmc1, Psmc4, Psmc5, Psmc6, Psmd12, Psmd14, Psmd3, Psmd6, Psmd7, Ptgis, Ptgr1, Ptpn21,
Ptprb, Ptprd, Ptprf, Pus1, Pxdn, Pygl, Pyroxd2, Rab40b, Rab5if, Rangap1, Rangrf, Rbm34, Rbm38, Rcbtb2, Reps2, Retreg1, Rfc2, RGD1559600, Rhobtb1, Rhof, Rnase4, Rnf128, Rnf141, Rnf170, Rnps1,
Rpa1, Rpf2, Rpl7l1, Rrp12, Rrp1b, Rrs1, Rsrp1, RT1-CE16, RT1-CE5, RT1-T24-4, S1pr1, S1pr3, Sack1h, Sardh, Sash1, Sc5d, Scap, Scd, Sema4g, Serpina3m, Serpina6, Serpina7, Sesn1, Setd4, Sez6,
Sgpl1, Sh2d4a, Sh3bgrl, Sh3bp5, Shank2, Siae, Slc12a2, Slc13a2, Slc16a12, Slc16a6, Slc17a2, Slc17a3, Slc19a2, Slc1a4, Slc22a17, Slc23a2, Slc25a13, Slc25a23, Slc25a48, Slc2a5, Slc35a3, Slc35b1, Slc35e3, Slc3a2, Slc41a3,
Slc43a1, Slc48a1, Slc6a12, Slc7a1, Slc7a11, Slco1a1, Slco1a4, Slco1b2, Slco2a1, Slco2b1, Smim1, Smim14, Smim22, Smim26, Smlr1, Smn1, Smoc1, Snx10, Snx14, Sox17, Sox4, Spata2L, Spsb1, Spsb4, Sptan1,
Sqstm1, Srsf2, Srxn1, St3gal6, Stab2, Stau2, Steap3, Stn1, Stx2, Sulf2, Sult1c2a, Sult2a6, Suox, Tacc2, Tars3, Tbc1d23, Tbc1d31, Tbce, Tbl3, Tbrg4, Tcea3, Tcf19, Tcp1, Tef, Tent5a,
Tfrc, Tgfa, Tgfbi, Tgif1, Tgm1, Tgm2, Them4, Thnsl2, Thop1, Thrsp, Timm8a1, Tm2d3, Tm7sf2, Tma16, Tmbim7, Tmcc1, Tmcc3, Tmem135, Tmem185b, Tmem218, Tmem33, Tmem38b, Tmem41a, Tmem47, Tmem62,
Tmem80, Tmem86a, Tnfrsf12a, Tnfrsf1a, Tnrc6a, Tom1l2, Tomm20, Tomm5, Topbp1, Tppp, Trib3, TRIM34B, Trim37, Trmt1, Trmt61a, Trpc2, Trub1, Tsc22d1, Tsc22d2, Tspan18, Tspyl4, Tsr1, Ttc3, Ttc36, Ttc8,
Tuba4a, Tubb2a, Tubb4b, Tut7, Txlng, Txnl1, Txnrd1, Tyk2, Tyw1, U2af1, Ube2k, Ube2n, Ube2o, Ubxn4, Ufd1, Ugdh, Ugt2b, Ugt2b34, Ugt2b7, Umps, Unkl, Uri1, Uroc1, Usp10, Usp14,
Uspl1, Utp3, Utp4, Vasn, Vav2, Veph1, Wasf1, Wdr12, Wdr43, Wdr45, Wdr46, Wdr74, Wdr91, Wwc3, Xpnpep2, Xpo4, Xpot, Ybx3, Ypel5, Ywhag, Zbtb38, Zdhhc7, Zfand2a, Zfand5, Zfas1,
Zfp207, Zfp266, Zfp367, Zfp385a, Zfp395, Zfp593, Zfp618, Zfp639, Zfyve21, Znrd2, Zrsr2-ps1, Zwint

Gene list: 9hr nitrofurazone
